CPC006 PL21 6H-15-deoxy-?12,14-prostaglandin j2-10.0
Homo sapiens, Enrichr library LINCS L1000 Chem Pert

Set type: genes differentially expressed after treatment with a drug or compound
Resource: https://clue.io/

Up-regulated or higher (80):
ADH5, AGXT, AKAP8L, ALDH18A1, ALDOB, AMOT, AMZ2, AP3S2, ARFGAP1, ATP2B2, ATP6V0B, ATRX, CAPRIN1, CASKIN2, CCL25, CCND2, CCR3, CD40, CD7, CDHR1, CEP104, CEP97, CHRNA9, CIB2, CLDN7,
CLU, CMC2, COPS8, CORO1A, CSNK1A1, CYP1A2, CYP2E1, DICER1, DIMT1, DNAH3, DNAJC9, DPM2, DTL, EBF2, EDA, EPHB2, ERLIN1, FAM53B, FN1, HDGFL3, HIGD1B, HNF4G, HSP90B1, HSPH1, IFNA2,
IGHM, INF2, ING1, INVS, KRT31, KRT5, KXD1, MELK, NCOA3, NMT1, NREP, PGRMC1, PHGDH, PKP3, PLXNA1, POU3F1, PPP1R14B, PTK2B, RAD50, RECK, REG1CP, RFC2, RNF34, RPL18, SYNGR3,
TMEM258, TPI1, TRPV6, WDR26, ZNF586

Down-regulated or lower (78):
AKR7A3, ALG12, AOAH, AP1M2, API5, ARHGAP19, ARHGAP22, ARHGAP33, ARHGAP35, ASAP3, ATP2B1, ATXN2L, BCLAF1, BICD2, BIN3-IT1, CACNB1, CAD, CCDC33, CCDC40, CCDC81, CCL11, CDC42BPA, CDK1, CENPM, CFAP68,
CHGA, CLN8, CLTB, CNTNAP1, COBLL1, COCH, CPNE6, CPOX, CTNNA1, CUL4B, EN1, EVC, EXOG, EYA2, FBP2, FEZ2, GABRE, GPR22, H2BC8, HEMK1, HTR3A, ICOS, IGFBP6, IL13RA1, KIF15,
KLK13, LGR4, LPGAT1, MRPL19, NPHS1, NTRK2, PLEKHH3, PRR16, PWP1, RRN3, SMARCC1, SMNDC1, TNFRSF4, UBE3C, XBP1, ZNF783, ZNF79, ZNF839, ZNHIT1, ZNHIT2, ZNHIT3, ZNHIT6, ZPBP, ZRSR2, ZSCAN12,
ZSCAN16, ZYX, ZZEF1
